# CPC005 MCF7 6H-ca-074-me-10.0

Organism: Homo sapiens
Source: Enrichr library LINCS L1000 Chem Pert
Set type: genes differentially expressed after treatment with a drug or compound
Resource: https://clue.io/

Up-regulated or higher (19):
- AP3S2 (adaptor related protein complex 3 subunit sigma 2)
- B3GALT1 (beta-1,3-galactosyltransferase 1)
- CLPP (caseinolytic mitochondrial matrix peptidase proteolytic subunit)
- MELK (maternal embryonic leucine zipper kinase)
- ITGA4 (integrin subunit alpha 4)
- CDKN2A (cyclin dependent kinase inhibitor 2A)
- PTK2B (protein tyrosine kinase 2 beta)
- ARHGAP12 (Rho GTPase activating protein 12)
- LOXL1 (lysyl oxidase like 1)
- USP14 (ubiquitin specific peptidase 14)
- AMZ2 (archaelysin family metallopeptidase 2)
- DNAH3 (dynein axonemal heavy chain 3)
- ALDH6A1 (aldehyde dehydrogenase 6 family member A1)
- AKAP13 (A-kinase anchoring protein 13)
- HSPH1 (heat shock protein family H (Hsp110) member 1)
- IGHM (immunoglobulin heavy constant mu)
- POLD4 (DNA polymerase delta 4, accessory subunit)
- NOC2L (NOC2 like nucleolar associated transcriptional repressor)
- ACO2 (aconitase 2)

Down-regulated or lower (5):
DRG1, BCL7A, CD320, TIMELESS, NOP14-AS1
